Organism: Homo sapiens
Source: Enrichr library L1000 Kinase and GPCR Perturbations
Set type: genes differentially expressed after knockdown, knockout, mutation or overexpression of the named gene
Resource: https://clue.io/

Up-regulated or higher (300):
AAK1 ABCA2 ADAM30 ADAM3A ADAMTS20 AGFG2 AGPAT3 AGPAT4 AKIRIN2-AS1 ALKBH4 ALLC ANXA2P1 AQP6 ARAP1 ARHGAP33 ARL4D ASCL2 ASPHD1 ASTE1 ATP1B4 AVP B3GALT4 BAZ2A BMP3 BOK
BRINP2 BTBD7 C13ORF41 C3orf18 C6orf47 CACNA1B CACNA1G CADM4 CAPN10 CCDC28B CCDC40 CCDC82 CCR10 CCT8L2 CCZ1B CD101 CD2BP2 CDK10 CDX2 CELA2B CELF3 CEP112 CFAP410 CFAP74 CHD9
CHRNA6 CHST8 CLBA1 CLCN1 CLSTN3 CLTC CORO7 CSNK1G1 CSNK1G2 CT62 CTF1 CUL5 CUL9 CYLC1 CYP2R1 DDR1-DT DHX38 DKKL1 DLG4 DMP1 DNAJC8 DOCK3 ELAVL3 EML3 ERC2-IT1
ERICH1 ETV2 ETV7 EXOC7 EXTL3 F2RL3 FABP2 FAM106A FAM110D FAM182A FLJ11292 FLJ13224 FOXB1 FOXC2 FOXL1 GGTLC2 GIPR GLP1R GMEB2 GMIP GNL3LP1 GOLGA2P5 GPATCH1 GPR107 GPR25
GPR37L1 GPR4 GPR45 GRIK5 GRIN2C GUCY2C H1-6 H2AC15 HCFC2 HNRNPUL2 HTR1D HYDIN IDUA IFNA6 IGSF9B IQCC IQCE IQSEC3 ITGB4 IZUMO4 JAK3 JMJD6 JPH2 KCNAB3 KCNC2
KCNH4 KCNQ4 KDM4C KIFC3 KIRREL1 KLF17P1 KLHDC10 KRT8 LFNG LHB LILRA1 LIMK1 LINC00474 LINC01565 LINC01711 LOC100129648 LOC100507164 LOC400084 LRRC14 LRRK1 LYZL6 MACO1 MAGEB3 MAPK8IP3 MATN4
MCF2 MEAK7 MGAT3 MKRN3 MLL4 MON1B MTNR1B MYF5 MYF6 MYOG N4BP1 NACA2 NECTIN1 NEURL1 NGF NIN NOX5 NPHP1 NPHS1 NRIP2 NRP2 NUBP2 OSBPL10 OXCT1 PAFAH1B2
PCDH1 PCDHA10 PCDHA2 PCDHA5 PCDHB11 PCDHB12 PCDHB6 PFN1 PGK2 PHLDB1 PJA1 PKD1 PLA2R1 PLEKHH3 PLOD3 PLSCR3 POFUT2 POU6F1 PPFIA3 PPP2R5B PSD PYGO1 RABEP2 RASAL2 RBM34
RBMXL2 RCE1 RDH8 RGS12 RHOT2 RNF126 RNF216 RNF32 RNF40 ROM1 RPA4 RRAGB RRP1 RTEL1 RUSC2 RXFP3 SACK1E SAFB2 SCARA3 SDK2 SEMA3B SEMA6C SFI1 SH2D3C SH3BP1
SIGLEC8 SIK2 SLC10A3 SLC12A4 SLC12A9 SLC38A12 SLC49A3 SLC66A3 SLC6A20 SMG5 SMPD1 SNAPC2 SP100 SPATA31C2 SPG7 SPHK2 SPPL2B SPTBN4 STAG3L4 SUGP2 SYT12 TADA3 TAF1C TAFAZZIN TAOK2
TCEAL4 TCF15 TERF2IP TFAP4 THAP3 TLX1 TMC7 TMEM212 TNFRSF13B TNFRSF25 TNFSF12 TNPO2 TONSL TPP2 TRAF6 TRBC2 TRPV5 TSPAN2 TTC38 TTLL3 TULP1 UNC13A VCX2 VSX1 WHRN
WSCD2 YIF1B ZBTB43 ZBTB7A ZCCHC14 ZKSCAN1 ZKSCAN5 ZNF134 ZNF174 ZNF224 ZNF276 ZNF3 ZNF324B ZNF335 ZNF362 ZNF385D ZNF473 ZNF506 ZNF576 ZNF614 ZNF646 ZNF696 ZNF771 ZNF787 ZNHIT2

Down-regulated or lower (300):
ADAMTS13, ADGRE3, ADRA1A, AFF3, AMOT, ANGEL2, ANGPT4, APBA1, ARHGEF26, ARNT, ASIC4, ASIP, ATG10, ATP2B3, ATP5F1A, BMP10, BMP8B, BTF3, BTRC, C10orf95, C8G, C9ORF38, CA5A, CA5BP1, CABP5,
CACNG5, CC2D2B, CCR8, CCT5, CCZ1, CD40LG, CDK19, CDKL5, CEACAM3, CEP43, CEP72, CFAP46, CFL1, CHAT, CHRM4, CHRNB3, CHTOP, CLDN11, CLEC1B, CLEC4E, CLTA, CNOT6, COL19A1, COX10, CXCR1,
DHX29, DNAJC16, DNAJC4, ECH1, EIF3E, EIF3F, EIF4ENIF1, EML2, EPM2A, ETNPPL, EXD3, FAM13C, FAM153A, FAM86C1P, FCGR1A, FETUB, FGF20, FGF22, FGF23, FGF3, FMO6P, FOXRED2, FRMD8, FSHR, GAB1,
GABRR2, GAD2, GAPDH, GCGR, GFM1, GJA5, GJA9, GLE1, GNPTAB, GP6, GPLD1, GPR137, GPR22, GPR75, GRIA4, GRIN2B, GSTM4, GUCA1B, H2AC4, H2AX, H4C6, HNRNPK, HOXC11, HOXC5, HPCAL4,
HPF1, HPX, HR44, HRH2, HTR1E, HTR5A, ID2B, IFNA21, IGHG1, IL3, INE1, INSL3, INSL6, ITGB5, JPH3, KCNA4, KCNQ3, KIR3DL3, KLHL22, KLHL35, KMT2D, KRT38, LAMA1, LGALS13, LIM2,
LIMD1, LMAN2, LOC100131510, LOC440792, LOC441601, LOC729164, LRRC1, LRRN2, LYPLA2P1, MAP2K4, MAPK14, MAPK8IP1, MAPK9, MASP1, MASP2, MBTPS2, MC5R, MED25, MED31, MEGF6, MIR600HG, MLLT10, MOGAT2, MORF4L1, MPST,
MRPS18C, MSH6, MT4, MTCH2, MUC8, MYEF2, N4BP2L1, NCOR1, NDST3, NPAP1, NPY4R, NRAS, NT5M, NTSR2, NUP214, OCM2, OCRL, ODAD2, OMG, ONECUT1, OPN1SW, OPRL1, OR1F2P, OR2B6, OR2S2,
OR7A10, OR7A17, OR7C1, OSGIN2, P2RX2, PACC1, PAPOLG, PATZ1, PCBD1, PCNA, PCNP, PCSK6, PEMT, PF4V1, PIGO, PLA2G2E, PLK4, PNMA3, PON1, POU3F3, PRAMEF11, PRAMEF12, PSG1, PSMD4, PSPN,
PYHIN1, QSER1, RASGRF1, RBBP9, RBFA, RGS7, RIN3, RMND5B, RNF185, RPA2, RPL22, RPL23A, RPL24, RPL27, RPL5, RPL7A, RPL9, RPLP0, RPS10, RPS12, RPS14, RPS15, RPS17, RPS18, RPS23,
RPS3A, RPUSD2, RS1, RUNX2, RUVBL1, S100A5, SCAND2P, SCN8A, SEC24B, SETDB1, SF3A1, SLC16A8, SLC17A5, SLC19A1, SLC25A30, SLC43A1, SLC5A4, SLC5A5, SLC68A1, SLC6A2, SLITRK2, SMIM2, SNX5, SPACA1, SPICE1,
SPIDR, SPINT3, SPTLC1, SSTR1, TAAR3P, TAAR5, TAF4B, TBCD, TBX2, TEC, TESK2, TESPA1, TEX13B, THOC5, TIAM2, TMEM143, TMEM151B, TNNI3K, TPI1, TPT1, TRAF3IP2, TRAIP, TRMT9B, TTC21B, TYMS,
UBE2D3, UBR2, UCP3, ULK4, USP22, USP29, USP39, USP49, UTY, VPS33A, VPS39, WNT6, WRAP53, WRNIP1, XCR1, XYLB, ZCCHC4, ZFYVE9, ZMYM3, ZNF205-AS1, ZNF221, ZNF287, ZNF770, ZNF839, ZP2

Set: CDK19 knockdown 96h A549
